# CPC006 EFO27 6H-(-)-gallocatechin gallate-88.8

Organism: Homo sapiens
Source: Enrichr library LINCS L1000 Chem Pert
Set type: genes differentially expressed after treatment with a drug or compound
Resource: https://clue.io/

Up-regulated or higher (106):
H3C11, JUN, EPOR, ARPC2, CCDC106, BNC2, C5, ADH5, ST3GAL6, ERG, RPA1, ITGB3, DMWD, NMT1, CAPN6, TANC2, DNAH9, VWA7, EPS8, NPBWR2, CDHR1, SLC14A2, IGFBP1, DAPK1, C2orf68,
ARHGAP28, TNFAIP8, CPN2, PAX8, AP2S1, BBS4, SZRD1, GAS2, UBE2C, EP300, CCND2, CCND3, CDC42EP1, C1orf35, ESR1, BRCA1, NR2F6, CLDN15, CREB1, ASRGL1, TMCC1, IKBKB, DNAI2, PMPCA, CRAT,
ADRA1A, TRIM3, CCL19, HSD17B11, TRIM13, ANKRA2, PMP22, TBC1D1, SYNGR3, RREB1, ERLIN1, BMP10, ABCA4, LOC100507009, ATF4, ALDOB, KIF5C, DYNC2LI1, ASB4, APOE, CLN3, ANP32A, IL1R2, CD74, CASKIN2,
GNA11, PPP1R14B, WASHC3, PTK2B, KAT6B, ABHD2, CCR9, PNLIPRP2, BAZ2A, NPEPL1, MNAT1, CD81, ARIH2, CCHCR1, ADCY2, RAD51C, ZWINT, HEMK1, PSMB8, CYP51A1, NUDT21, ABCA1, ARID4A, RARB, GNAS,
CLDN7, VAV3, ASXL2, CAPZA2, GRM4, SNCA

Down-regulated or lower (36):
ACOT7 ACSL5 ADA ALB ANK2 ANKRD36BP2 AOX1 APAF1 ARHGAP25 ASB1 ATF7IP ATP2B1 BTN3A1 CD86 DPY19L2P2 DSG2 DUSP3 DUT EXO5 FAM120A GALNT1 GFI1B GFPT1 GNA14 GORASP2
HGF HROB IFT122 LHCGR OXCT1 PRPF18 RAB31 RPN1 SCP2 SESN1 TFDP1
